# CA-10-RU23_1uM

Organism: Homo sapiens
Source: Harmonizome dataset NIBR DRUG-seq U2OS MoA Box Gene Expression Profiles
Set type: drug perturbation
Association: gene-drug perturbation associations by differential expression of gene following drug perturbation
Measurement: gene expression by RNA-seq

Dose=1uM, Biphenylindanone A, GRM2 agonist;mgluR2 Positive Allosteric Modulator targeting GRM2 (Novartis, 9868580)

Increased expression (80):
- APRT (adenine phosphoribosyltransferase)
- CCT7 (chaperonin containing TCP1 subunit 7)
- THOC6 (THO complex subunit 6)
- PDXK (pyridoxal kinase)
- VPS28 (VPS28 subunit of ESCRT-I)
- COX5B (cytochrome c oxidase subunit 5B)
- POLR2I (RNA polymerase II subunit I)
- RPL28 (ribosomal protein L28)
- GNG5 (G protein subunit gamma 5)
- PPDPF (pancreatic progenitor cell differentiation and proliferation factor)
- OLFML3 (olfactomedin like 3)
- MBOAT7 (membrane bound acylglycerophosphatidylinositol O-acyltransferase MBOAT7)
- WBP1 (WW domain binding protein 1)
- RPS18 (ribosomal protein S18)
- PGP (phosphoglycolate phosphatase)
- SF3B6 (splicing factor 3b subunit 6)
- IDH3G (isocitrate dehydrogenase (NAD(+)) 3 non-catalytic subunit gamma)
- NDUFA11 (NADH:ubiquinone oxidoreductase subunit A11)
- MYL2 (myosin light chain 2)
- DMKN (dermokine)
- CDC20 (cell division cycle 20)
- KRT17 (keratin 17)
- ECI1 (enoyl-CoA delta isomerase 1)
- MYL12B (myosin light chain 12B)
- HMGA1 (high mobility group AT-hook 1)
- PRAF2 (PRA1 domain family member 2)
- COX8A (cytochrome c oxidase subunit 8A)
- C1QL1 (complement C1q like 1)
- ROMO1 (reactive oxygen species modulator 1)
- MRC2 (mannose receptor C-type 2)
- ABHD14B (abhydrolase domain containing 14B)
- NT5DC2 (5'-nucleotidase domain containing 2)
- CD81 (CD81 molecule)
- MRPL37 (mitochondrial ribosomal protein L37)
- SNRPB (small nuclear ribonucleoprotein polypeptides B and B1)
- SSR4 (signal sequence receptor subunit 4)
- PTOV1 (PTOV1 extended AT-hook containing adaptor protein)
- LSM7 (LSM7 homolog, U6 small nuclear RNA and mRNA degradation associated)
- BLVRB (biliverdin reductase B)
- POLR2L (RNA polymerase II, I and III subunit L)
- ECHS1 (enoyl-CoA hydratase, short chain 1)
- FAU (FAU ubiquitin like and ribosomal protein S30 fusion)
- CSNK2B (casein kinase 2 beta)
- PRMT1 (protein arginine methyltransferase 1)
- PRRX2 (paired related homeobox 2)
- C12orf57 (chromosome 12 open reading frame 57)
- CDC123 (cell division cycle 123)
- MFAP2 (microfibril associated protein 2)
- PHPT1 (phosphohistidine phosphatase 1)
- TIMP1 (TIMP metallopeptidase inhibitor 1)
- HSPB1 (heat shock protein family B (small) member 1)
- DDIT4 (DNA damage inducible transcript 4)
- SNRPD2 (small nuclear ribonucleoprotein D2 polypeptide)
- RPS5 (ribosomal protein S5)
- EIF5AL1 (eukaryotic translation initiation factor 5A like 1)
- LGALS3BP (galectin 3 binding protein)
- ATOX1 (antioxidant 1 copper chaperone)
- NDUFA9 (NADH:ubiquinone oxidoreductase subunit A9)
- SEC61A1 (SEC61 translocon subunit alpha 1)
- CST3 (cystatin C)
- UBE2V1 (ubiquitin conjugating enzyme E2 V1)
- TUBB (tubulin beta class I)
- RNF145 (ring finger protein 145)
- EXTL3 (exostosin like glycosyltransferase 3)
- RARA (retinoic acid receptor alpha)
- APEH (acylaminoacyl-peptide hydrolase)
- LINC02762 (long independently transcribed non-coding RNA 2762)
- TNFRSF1A (TNF receptor superfamily member 1A)
- RPS15 (ribosomal protein S15)
- S100A2 (S100 calcium binding protein A2)
- DNPEP (aspartyl aminopeptidase)
- MRPL13 (mitochondrial ribosomal protein L13)
- CTSD (cathepsin D)
- SELENOW (selenoprotein W)
- TMEM258 (transmembrane protein 258)
- FRG2C (FSHD region gene 2 family member C)
- PDE4A (phosphodiesterase 4A)
- NDUFA3 (NADH:ubiquinone oxidoreductase subunit A3)
- MSRB1 (methionine sulfoxide reductase B1)
- NR4A3 (nuclear receptor subfamily 4 group A member 3)

Decreased expression (155):
RPL12, LRRC37B, RPS6, LAMTOR5, RPL34, RPS20, RPS17, MAPRE1, COX7A2, RPS27A, RPS23, RPS26, RPS8, UBE2V2, RPL9, HENMT1, RPL3, MTHFD2, FN1, TERF2, EMC8, GNL3, RPL39L, LAPTM4B, ATP5PF,
TARDBP, COMMD3, IRGQ, COA4, RPL19, RPL4, CHCHD2, AKR1B1, PXMP2, CCDC51, TRIP13, HNRNPD, RPL7A, DENR, PPRC1, MAGEA3, BAG2, TPT1, FEN1, RPL10A, PCLAF, NME1-NME2, ENO3, UNC13B, XRCC6,
HAUS4, EXOC4, TUBA1B, EIF3I, ACTG1, IRAK1, MIOS, VTI1A, CDC42, RSL24D1, MAF, YWHAE, RAP1GDS1, COA3, HDDC3, ADAM9, C19orf53, PRELID3B, MICU1, JPT1, PBRM1, PRDX1, RMP64, NENF, PAGE2,
SEC13, EIF1, FSTL1, RXYLT1, RPS13, MRFAP1, RPL30, SRSF9, CLPTM1L, NME4, RBPJ, CAPN2, RPL29, TUT4, SEC61B, ARHGEF19, FAR1, TRIM11, CASK, CENPX, SNRPC, ELAVL1, PON2, SRSF3, DDX5,
ZNF467, KTN1, RPS4X, SRSF1, PSMD8, XAGE1A, TTF2, C1orf216, RPL27, DHRS2, CAPZA1, RBIS, GTF2B, LANCL2, KIF4A, SLC19A1, ANXA2, RPS12, LDHB, MZT1, PSMB5, PGAM4, EEF1D, TMA7, CNDP2,
FNBP4, MADD, DBI, MTCH1, NAT10, CDV3, COA7, ATG5, XPO5, TMEM54, ACAD8, S100A10, SELENOK, TRIP4, MAP3K6, ANAPC11, KRT10, SURF6, NTAN1, GART, CRKL, STMN1, PHIP, ESCO2, SIRT7,
DNAJC14, MARK3, TUBB6, PSMB4, UBE4B

Link: https://pubchem.ncbi.nlm.nih.gov/compound/9868580
